# CRCGN015_HEPG2_48H:P11

Organism: Homo sapiens
Source: Harmonizome dataset Carcinogenome Chemical Perturbation Carcinogenicity Signatures
Set type: small molecule perturbation
Association: gene-small molecule perturbation associations by differential expression of gene following small molecule perturbation
Measurement: gene expression by L1000 assay

megestrol 33.21 um perturbation at 48 h in HEPG2 (Carcinogenome)

Increased expression (12):
ABHD6, C2CD2, DFFA, CCNA1, PPOX, FOS, MAP2K5, MTHFD2, INPP4B, SCRN1, ASNS, DSG2

Decreased expression (20):
- PLIN2 (perilipin 2)
- CHMP4B (charged multivesicular body protein 4B)
- PECR (peroxisomal trans-2-enoyl-CoA reductase)
- PCCB (propionyl-CoA carboxylase subunit beta)
- YTHDF1 (YTH N6-methyladenosine RNA binding protein F1)
- RPS4Y1 (ribosomal protein S4 Y-linked 1)
- SLC5A6 (solute carrier family 5 member 6)
- RHOB (ras homolog family member B)
- NT5DC2 (5'-nucleotidase domain containing 2)
- FASTKD5 (FASTK mitochondrial RNA regulator 5)
- FDFT1 (farnesyl-diphosphate farnesyltransferase 1)
- DMAC2L (distal membrane arm assembly component 2 like)
- UBL5 (ubiquitin like 5)
- ID2 (inhibitor of DNA binding 2)
- HMGCR (3-hydroxy-3-methylglutaryl-CoA reductase)
- IER3 (immediate early response 3)
- TM7SF2 (transmembrane 7 superfamily member 2)
- MZT2B (mitotic spindle organizing protein 2B)
- HMGCS1 (3-hydroxy-3-methylglutaryl-CoA synthase 1)
- P2RY2 (purinergic receptor P2Y2)
